Gene set: GSE136134 Ctrl-vs-Insulin 24Hrs Hs hiPSCs
Species: Homo sapiens
Database: Enrichr library Diabetes Perturbations GEO 2022
Study: GSE136134
Set type: genes differentially expressed in disease samples or models against controls
Resource: https://appyters.maayanlab.cloud/#/Gene_Expression_T2D_Signatures

Up-regulated or higher (194):
A4GNT ABCA12 ACRBP ACTA2 ADAMTSL1 ADGRG3 AHSP APLNR APOBEC3H APOL3 ARRDC4 ATP8B3 BBC3 BBS9 BTG2 BTG4 C1QL3 C4BPA CCDC60 CCL17 CCL26 CCNA1 CCNO CD1C CD300A
CD3D CDKN1A CDKN2C CDX4 CEACAM7 CHST8 CLEC2A CLPSL1 COL20A1 COX8C COXFA4L2 CPA2 CPA6 CPLX2 CPNE5 CRH CRYL1 CSTA CT47A12 CTXN2 CYSRT1 DDIT4 DHRS2 DIRAS2 DMRTB1
DRD3 DUOXA1 DUSP15 EGFL6 ELFN1 EPHA4 F5 FDXR FEZ1 FGF21 FGF9 FIBIN FOXS1 FRMPD2 G0S2 GADD45G GALNT9 GBX2 GDF15 GHRH GLS2 GNLY GOLGA8F GP5 GRIK2
HAPLN2 HCK HCLS1 HCST HDGFL1 HES3 HHATL HLA-DQB2 HSD17B3 HSFX2 HSPA4L INHBB INHBC INPP5D IP6K3 ITGB6 KCNK7 KHDC3L KITLG KLHL10 KRT222 KRTAP10-6 LAPTM5 LILRA4 LPAR5
LRRC25 LURAP1L MAGEA2 MAGEA4 MEF2B MEP1A MESP2 MFRP MIA MMP1 MRAP2 MROH2A MT3 MUSTN1 MYBPC3 MYBPHL MYCBPAP MYH7 NANOGP8 NCR3 NECTIN4 NEFL NGFR NPR3 NPTX1
NUTM2F NXPH4 OLFM4 OLIG1 OR2L2 P2RX1 PCDHGC5 PHLDA3 POSTN PPP1R17 PRF1 PRODH PRR15L PTCHD4 RAB44 RAB6C RDM1 RFPL2 RHOXF1 RIMBP3B SCN4B SDS SDSL SHISA3 SIGLEC14
SLC12A1 SLC38A8 SLC52A1 SLC5A4 SLC5A7 SLC6A1 SLC6A13 SLITRK1 SMC1B SMCO3 SNTG1 SOX21 SPATA18 SPMIP9 SPNS3 STK32A STPG3 SYNGR4 SYTL1 TCEA3 TDO2 TDRD10 TEX13B TFAP2C TFEB
TICAM2 TKTL1 TNFRSF10C TNFRSF14 TOX TREM2 TRIM22 TRIM6-TRIM34 TUBAL3 TXNIP UBD USP50 UTF1 UTS2 VCAM1 WNT4 ZNF536 ZNF750 ZPLD1

Down-regulated or lower (194):
ZNF676 NXPH2 LRRC24 BHLHE41 KRTAP5-1 BRINP2 CNTF OPCML ANXA1 FAM43A ADAMTS17 GJD2 LRP2 NXPE2 SERPINE1 RHOH PCDHA6 CEMIP ZNF488 PDK4 FGF10 SMPX PLEK2 CSH1 DDI2
CLIP3 WFIKKN2 SUPT20HL2 CTAGE15 CYP24A1 F13A1 ABCA5 EOMES WNT16 RPE65 CREB5 GREM2 MAGEA2B RERG CSH2 DUSP8 OGFRL1 BMP3 COLEC12 RBMS3 ACTA1 FOXC1 F2RL2 CEMP1 TBX22
PRM1 CDH5 SLC6A2 PDE4D FAT2 DUSP4 GRM3 OXTR HGFAC MAP2 LHX5 SEMA6D ARID5B CXCL8 HNMT PMCH GCNT4 MYO7B CKLF-CMTM1 PDGFB LEF1 EDN2 CCDC141 ART3 HTR1A
TCP11X2 LEFTY2 NKAPL HPGD SEMA3C ATP2B2 HAL FRZB GJB6 BAIAP3 ACTC1 TNMD GRPR APOB TAL2 CACNG4 KCNS1 LMAN1L PITX2 SIRPB2 STARD8 DMP1 GBP2 SERPINB4 CYP4F22
MMP26 SERPINB3 SYTL5 NOX3 ROBO4 DAB2 CXCR4 RUNX2 ANGPT1 NPAS4 TMEM204 RGS4 LRRC38 LAMA3 RHOB WDR49 STXBP6 THBS1 AHNAK IL17RD CDX2 PDZD2 BCO1 CALCR PDE4B
TTC39C SIGLEC6 LGALS2 LHX4 CNN1 FOXA2 RASSF9 FOXB1 BMP4 GPR75-ASB3 LPAR1 CGB3 BIK GLIPR1 SHISA6 EMX1 SLITRK6 GCGR VSX2 EBF2 SHISA2 CDKN2B VGLL3 ASCL2 TNFRSF19
JPH2 LIPH SERTAD4 LEFTY1 KISS1 CFHR1 FGF1 FOXQ1 TAS2R10 CSF1R LRRN3 ARPP21 FOSL2 GUCY2F STON1-GTF2A1L TNIK ERICH5 PRND MUSK LHFPL3 CGA CAPN13 LY75-CD302 CSHL1 MBNL2
NEBL TRPM2 RGL1 CCDC89 CHST7 NPPB OVCH2 RBP4 MYL7 CER1 PMAIP1 SH2D3C TMPRSS11D ANKRD1 APOC4 ADGRA2 MMP10 ACTR3C TEK
